Set: GSE120612 4 V 5 ETOPOSIDE HUMAN
Species: Homo sapiens
Database: Enrichr library RummaGEO DrugPerturbations 2025
Study: GSE120612
Set type: genes differentially expressed after treatment with a drug or compound
Resource: https://rummageo.com/

Up-regulated or higher (1605):
A2M, A4GALT, ABCA7, ABCB4, ABCF1, ABHD11, ABHD3, ACAA2, ACE, ACO2, ACOT1, ACOT2, ACSL1, ACSL5, ACSS2, ACTL6A, ACTN4, ACY3, ADAM15, ADAM17, ADAM19, ADAM23, ADAM28, ADAM9, ADAMDEC1,
ADCK5, ADCY8, ADGRD1, ADISSP, ADM, ADPRH, AEN, AFG3L2, AGMAT, AGPAT3, AGPAT5, AHCY, AHR, AIFM2, AK1, AK2, AK3, AKAP17A, AKR1B1, ALDH16A1, ALDH2, ALG3, ALOX5, ALPK1, AMMECR1,
ANAPC5, ANK2, ANKHD1-EIF4EBP3, ANKLE1, ANKRD44, ANO9, ANP32A, ANP32B, ANXA2, AP1B1, AP2M1, APH1B, API5, APLP2, APOBEC3B, APOBEC3C, APOL3, APRT, AQP7B, ARAF, ARF1, ARF5, ARFGAP2, ARFGAP3, ARFGEF2,
ARHGAP24, ARHGAP25, ARHGDIA, ARL11, ARL15, ARL6IP4, ARMCX3, ARPC1A, ARPC1B, ARPC3, ASH2L, ASL, ASMTL, ASNS, ASPSCR1, ASZ1, ATAD3A, ATAD3B, ATF7IP, ATG12, ATG16L2, ATG2A, ATL2, ATP10D, ATP13A3,
ATP1A3, ATP1A4, ATP1B3, ATP2A2, ATP5F1A, ATP5MC1, ATP5ME, ATP5MF, ATP5PD, ATP5PO, ATP6V0A2, ATP8A1, ATXN10, B2M, B3GALT2, BABAM1, BAG1, BASP1, BAZ1B, BAZ2A, BCAR1, BCAR3, BCAT1, BCL6, BCLAF1,
BEND4, BHLHA15, BICRAL, BIRC3, BLK, BLMH, BLNK, BLTP3B, BNIP3, BOD1, BOP1, BORCS8-MEF2B, BRAF, BRIX1, BRWD1, BSPRY, BST2, BTG1, BTG2, BTK, BTN3A3, BTNL2, C18orf54, C1QL3, C2orf68,
C3orf52, C5orf63, CABLES1, CADM1, CALM2, CALR, CALU, CAMKK2, CANX, CAPN10, CAPZA1, CAPZA2, CARD6, CARM1, CASP1, CASP3, CASP4, CBR1, CBX5, CBX6, CCDC110, CCDC117, CCDC122, CCDC144A, CCDC169-SOHLH2,
CCDC25, CCDC43, CCDC61, CCDC69, CCDC88B, CCNG1, CCNI, CCNL1, CCNL2, CCPG1, CCT3, CCT5, CCT6A, CD19, CD27, CD2BP2, CD37, CD48, CD52, CD74, CD79A, CD79B, CD81, CDC6, CDK2AP2,
CDKN2A, CDKN2B, CEND1, CENPH, CENPK, CENPM, CENPU, CERS4, CFAP119, CFAP251, CFAP73, CFAP97, CHAMP1, CHCHD10, CHCHD3, CHCHD4, CHCHD5, CHD9, CHFR, CHI3L1, CHIT1, CHKB, CHL1, CHLSN, CHORDC1,
CHPF, CHST15, CIAO2A, CIBAR2, CIITA, CIRBP, CISD2, CKMT1A, CKMT1B, CLCC1, CLEC2D, CLIC4, CLN6, CLTA, CNBD1, CNBP, CNOT1, CNTLN, CNTNAP4, COA7, COASY, COCH, COG3, COG4, COL14A1,
COL4A3, COL4A4, COLGALT1, COMMD2, COMTD1, COPA, COPG1, COPS2, COPS6, COPZ1, CORO7-PAM16, COX5A, COX7A2L, CPEB4, CPED1, CPNE2, CPNE5, CPSF4, CPXM1, CREB3L2, CRELD2, CRTAC1, CRYBB2, CRYZL2P-SEC16B, CS,
CSAG1, CSF2RB, CSK, CTDSP2, CTNNAL1, CTPS1, CTPS2, CTSO, CTSS, CTSZ, CTTN, CTU2, CUL1, CUX2, CXCL10, CXCL8, CXCR4, CXXC1, CYBA, CYBB, CYP51A1, CYTIP, D2HGDH, DAPP1, DBF4,
DBI, DCAF12, DCTPP1, DCXR, DDOST, DDTL, DDX17, DDX18, DDX19B, DDX27, DDX39A, DDX41, DDX56, DEDD2, DEF8, DEK, DELE1, DERA, DERL3, DESI2, DGCR2, DGKI, DGKQ, DHFR, DHX36,
DIS3, DKC1, DMTF1, DNAI3, DNAJA1, DNAJA2, DNAJB1, DNAJB11, DNAJB6, DNAJB9, DNAJC10, DNAJC2, DNAJC21, DNAJC3, DNAJC5, DNAJC6, DNASE1L1, DNM1L, DNMT1, DNPEP, DOCK6, DOCK8, DOK7, DPEP2, DPH7,
DPY19L3, DRC8, DTD1, DUS1L, DUS3L, DUSP22, DUT, DYM, DYNLT3, E2F1, E2F2, ECI1, ECPAS, EEF1A1, EEF1AKMT4, EEF1B2, EEF1E1, EEF2, EGFR, EGLN2, EHD1, EIF1AX, EIF2A, EIF2AK3, EIF2B5,
EIF2S3, EIF2S3B, EIF3A, EIF3B, EIF3C, EIF3D, EIF3J, EIF4A2, EIF4A3, EIF4B, EIF4EBP1, EIF4EBP3, EIF4G1, EIF4H, EIF5, EIF5A2, EIF5AL1, ELAPOR2, ELF2, ELL, ELL3, ELP2, EMD, EML3, EML6,
ENAM, ENO1, ENPP5, ENSA, ENTPD1, ENTPD4, ENTPD7, ENTPD8, EPB41, EPHB4, EPS15, ERC2, ERI2, ESR2, ETF1, ETFA, EVC2, EVI5, EXD3, EXOC1, EXOC3, EXOSC2, EZH2, EZR, F11R,
F8A2, F8A3, FAAP100, FABP5, FAIM, FAM107B, FAM111B, FAM167A, FAM193B, FAM194C, FAM219B, FAM241A, FAM81A, FANCA, FANCB, FANCC, FARP2, FASN, FASTK, FBXL15, FBXL3, FBXO10, FBXO11, FBXW5, FCER2,
FCHSD1, FCRL1, FCRLA, FGD2, FKBP11, FKBP15, FKBP2, FKBP5, FLOT1, FMO5, FNDC3B, FOLR2, FOXO1, FPGS, FTL, FXR1, G3BP1, G3BP2, GALC, GALNT1, GAPDH, GARRE1, GART, GATD1, GBA2,
GCA, GCHFR, GCN1, GCNT2, GCSAM, GEMIN5, GEMIN7, GEN1, GFM1, GGA1, GGA2, GIGYF1, GINS2, GLYR1, GMIP, GMNN, GMPPA, GMPS, GNA11, GNB2, GNB4, GNL2, GNL3, GNL3L, GOLIM4,
GOLPH3L, GORASP2, GPD2, GPER1, GPM6A, GPR160, GPR173, GPR18, GPR180, GPRC5D, GRAP, GRAPL, GRHPR, GRM3, GSDMA, GSTP1, GTF2A2, GTF2E2, GTF3C5, GTPBP1, GTPBP3, GYG1, H2AZ1, HADHA, HAUS1,
HAUS2, HCFC1, HCLS1, HDLBP, HEATR1, HECA, HELQ, HERC1, HERPUD1, HEXD, HFE, HIGD2A, HIP1, HIP1R, HIVEP2, HLA-B, HLA-DMA, HLA-DMB, HLA-DOA, HLA-DOB, HLA-DPA1, HLA-DQA1, HLA-DRA, HLA-DRB1, HLA-DRB3,
HLA-DRB4, HM13, HMCN1, HMGA1, HMGB2, HMGCS1, HMGN2, HMGN3, HMGXB3, HMOX1, HNRNPAB, HNRNPF, HNRNPK, HNRNPL, HNRNPU, HNRNPUL2, HOOK3, HPS1, HPSE, HSD17B12, HSD17B8, HSH2D, HSP90AA1, HSP90AB1, HSP90B1,
HSPA12A, HSPA1B, HSPA2, HSPA4L, HSPA5, HSPA8, HSPA9, HSPH1, HTATIP2, HYLS1, HYOU1, HYPK, IARS1, ICOSLG, ID1, ID3, ID4, IDE, IDH3A, IDI1, IFI30, IFI35, IFNG, IFNLR1, IFRD1,
IFRD2, IFT74, IFT80, IGF2BP1, IGL, IGLL5, IKBKE, IKZF3, IL10RA, IL12RB1, IL4R, ILF2, ILK, IMMP2L, INSIG1, IPO5, IPO7, IQGAP1, IQGAP3, IRAG2, IRF3, IRF4, IRF5, IRF8, ISG20,
ISG20L2, ISOC2, JCHAIN, JPT2, JUP, KANK2, KANSL1L, KCNA3, KCNAB1, KCNK12, KCTD20, KDELR2, KDF1, KDM2B, KDM4B, KDM5C, KHSRP, KIAA0040, KIF22, KIFC2, KLF10, KLF15, KLHDC10, KLHL11, KLHL5,
KLHL9, KLRC4-KLRK1, KLRK1, KRABD5, LACC1, LAMA5, LAMC1, LAMTOR4, LAP3, LARP1B, LARP4B, LARP7, LARS1, LEKR1, LETM1, LILRB1, LIMD2, LIMK1, LIN7C, LLGL2, LMAN1, LMBR1, LMCD1, LMF2, LOC102724560,
LOC112694756, LOXL2, LPCAT3, LPP, LPXN, LRCH3, LRG1, LRIG1, LRIG3, LRP10, LRPPRC, LRRC32, LRRC59, LRWD1, LSM11, LSM14A, LSP1, LUC7L2, LXN, LY75-CD302, LY86, LYN, LYRM4, MAB21L1, MACC1,
MACIR, MACROD2, MAF1, MALL, MAN1A1, MAN2B1, MANF, MAP3K13, MAP4K2, MAPK12, MARCHF3, MARCHF6, MAT2A, MBD4, MCCC2, MCFD2, MCL1, MCM3, MCM4, MCM5, MCM6, MCM7, MCOLN2, MDH1, MDH2,
MDM4, MED22, MED24, MED28, MEF2B, MEF2C, MEGF11, MEGF8, MEIS2, MEPCE, MESD, MEST, METAP1, METTL3, MEX3C, MFNG, MFSD2A, MGST1, MGST2, MIB1, MICAL3, MICB, MICOS10, MILR1, MIURF,
MLEC, MLH3, MMP12, MMP9, MOGAT2, MOGAT3, MOGS, MORC2, MORF4L1, MORF4L2, MOXD1, MPEG1, MRFAP1, MRPL12, MRPL13, MRPL41, MRPL47, MRPL52, MRPL58, MRPS2, MRPS25, MRPS30, MRPS31, MRPS6, MRRF,
MRTO4, MS4A1, MSH2, MSH6, MSMO1, MTA3, MTAP, MTERF1, MTERF2, MTFP1, MTG1, MTHFD1L, MTPN, MTREX, MTRR, MTX3, MVD, MYBL2, MYCBP2, MYDGF, MYL2, MYO19, MZB1, N4BP3, NADK,
NAF1, NAGLU, NAMPT, NANS, NAP1L1, NASP, NBPF15, NCAPG, NCDN, NCF1, NCF2, NCF4, NCKIPSD, NCSTN, NDFIP2, NDUFA11, NDUFA2, NDUFAF7, NDUFAF8, NDUFB5, NDUFB8, NDUFS6, NEDD9, NEK3, NEK6,
NELFB, NFATC2, NFATC4, NFKB1, NHP2, NIBAN3, NIN, NIPAL2, NIPAL4, NKX6-3, NLRP11, NLRP14, NLRP4, NLRP7, NMD3, NME1, NME2, NME3, NOAZFP, NOB1, NOC2L, NOC4L, NOL4, NOL7, NOL8,
NOLC1, NOM1, NOP14, NOP16, NOP56, NOP9, NOXA1, NPEPPS, NPM1, NR6A1, NRBP2, NRSN2, NSA2, NSMF, NSUN2, NSUN4, NT5DC1, NT5DC2, NUB1, NUCKS1, NUDT16, NUDT19, NUDT5, NUDT9, NUFIP2,
NUP188, NUP205, NXPH4, OAT, OAZ1, ODF2, OGFR, OGFRL1, OGG1, OGT, OR10A4, OR13A1, OR2D2, ORAI2, OS9, OSBPL9, OSR2, OSTC, OTUB1, OTUD4, OVOL2, OXA1L, P2RY8, P4HA2, P4HB,
P4HTM, PA2G4, PABPC1, PABPC1L, PABPC4, PAF1, PAICS, PAIP2B, PAOX, PAPOLA, PAQR4, PARP1, PATE1, PATE2, PAWR, PAX5, PCBP1, PCDH9, PCDHA4, PCDHB11, PCDHGA11, PCDHGB3, PCDHGC4, PCIF1, PCLO,
PCSK5, PCYOX1L, PDAP1, PDCD5, PDE5A, PDGFD, PDIA3, PDIA4, PDIA6, PDLIM3, PDZRN3, PEG10, PELI1, PES1, PEX26, PFKL, PFKM, PFN4, PGLS, PGM3, PHB2, PHF10, PHF19, PHF3, PHGDH,
PHRF1, PHTF1, PI4K2B, PICK1, PIEZO2, PIGU, PIGW, PIK3AP1, PIK3CA, PIK3IP1, PILRB, PIM2, PIP4K2C, PITPNB, PKHD1L1, PKM, PKN3, PLCL2, PLEKHF2, PLEKHG1, PLEKHH3, PLEKHJ1, PLIN4, PLK4, PLP2,
PLTP, PLXNB2, PM20D2, PMF1-BGLAP, PMPCA, PNOC, PNPLA4, PNRC2, POFUT1, POLA1, POLA2, POLD1, POLD2, POLD4, POLDIP3, POLE, POLE3, POLE4, POLR1E, POLR2E, POLR3E, POP7, POT1, POU2F2, PPA1,
PPFIBP2, PPIA, PPIB, PPIF, PPM1B, PPM1G, PPOX, PPP1R12C, PPP1R2, PPP1R26, PPP2R1A, PPP3CC, PPRC1, PPTC7, PQBP1, PRCP, PRDX1, PRDX2, PRDX4, PRDX5, PRELID1, PRELID3A, PREPL, PRKCD, PRKCZ,
PRKD3, PRKDC, PRKRA, PRMT1, PRMT2IP, PROCR, PRPF19, PRPS2, PRRC2C, PRRT1B, PSIP1, PSMA8, PSMB5, PSMC6, PSMD1, PSMD2, PSMD3, PSMD7, PSME2, PSME3, PSMG2, PTGES2, PTMA, PTPMT1, PTPRB,
PTPRR, PWWP2A, PWWP3A, PXMP2, QARS1, QKI, QPCT, QPCTL, QRICH1, QSER1, QSOX2, R3HDM4, RAB11A, RAB11FIP4, RAB1A, RAB30, RAB34, RAB35, RAB3IP, RABAC1, RABGGTB, RABL6, RACK1, RAD23B, RAD51,
RAD54L, RAN, RANBP1, RAP1A, RAP2A, RAPGEF1, RASA4, RASA4B, RASAL1, RASGRP3, RASSF7, RAVER1, RBBP4, RBBP7, RBM26, RBM28, RBM33, RBMXL2, RBPJ, RCC1, RCC1L, RCC2, REC8, RECQL, REL,
RELL1, RELT, REV1, REXO5, RFTN1, RFX5, RGS1, RGS16, RHEB, RHOQ, RIC1, RIMS3, RIPK2, RIPK3, RLN2, RMI2, RMND5A, RMND5B, RND1, RNF122, RNF175, RNF31, RNF34, RNF43, RPE,
RPL10A, RPL12, RPL13A, RPL14, RPL15, RPL17-C18orf32, RPL18A, RPL19, RPL22, RPL22L1, RPL23A, RPL27, RPL27A, RPL28, RPL29, RPL3, RPL30, RPL35, RPL35A, RPL36AL, RPL4, RPL41, RPL5, RPL6, RPL7A,
RPL8, RPL9, RPLP0, RPLP1, RPLP2, RPN1, RPS11, RPS13, RPS14, RPS16, RPS17, RPS18, RPS19, RPS2, RPS23, RPS24, RPS25, RPS27, RPS27A, RPS28, RPS3, RPS3A, RPS4X, RPS5, RPS6,
RPS6KB1, RPS8, RPS9, RPSA, RRP1B, RRP7A, RSF1, RSL1D1, RUBCN, RUBCNL, RWDD2B, S100A9, S1PR2, SACK1G, SAE1, SAMD4A, SAMHD1, SAP30, SARM1, SART3, SBDS, SC5D, SCART1, SCD, SCYL1,
SDC2, SDHA, SDR42E1, SEC11C, SEC14L3, SEC16A, SEC23B, SEC24C, SEC24D, SEC31A, SEC61B, SEC63, SECISBP2, SEH1L, SEL1L, SEL1L3, SELENOK, SELENOT, SEMA4A, SENP2, SENP5, SEPTIN11, SERF1A, SERF2, SERP1,
SERPINA2, SERPINB1, SERPINB9, SERPINI1, SET, SETD6, SETD7, SFXN1, SFXN2, SFXN4, SGCE, SH2B2, SH2D3A, SH3BP1, SH3GLB2, SHC1, SHMT2, SHOC2, SHOX2, SIGLEC10, SIMC1, SIN3A, SIRAL2, SKA1, SKAP2,
SKIL, SLAIN1, SLBP, SLC10A3, SLC15A2, SLC15A3, SLC1A4, SLC20A1, SLC22A15, SLC25A1, SLC25A13, SLC25A15, SLC25A17, SLC25A19, SLC25A21, SLC25A27, SLC25A3, SLC25A4, SLC25A5, SLC25A6, SLC29A1, SLC2A6, SLC2A8, SLC30A4, SLC30A6,
SLC33A1, SLC35B4, SLC37A4, SLC38A1, SLC38A5, SLC39A14, SLC43A1, SLC44A1, SLC46A1, SLC5A3, SLC6A16, SLC71A2, SLC7A3, SLC7A7, SLC7A8, SLC9A7, SLC9B2, SMAD2, SMAD4, SMAD5, SMAP2, SMARCD2, SMC1A, SMC4, SMDT1,
SMIM20, SMPDL3B, SNAP29, SNAPC4, SNCAIP, SND1, SNRNP40, SNRPA, SNRPA1, SNRPD2, SNTB1, SNTB2, SNU13, SNX22, SNX5, SOCS1, SOD1, SOD2, SON, SORBS2, SPATS2, SPC24, SPCS2, SPCS3, SPECC1L,
SPI1, SPIB, SPMIP7, SREBF2, SRI, SRMS, SRP68, SRP72, SRPK1, SRRD, SRRM1, SRRM2, SRSF1, SRSF2, SRSF5, SRSF6, SRSF7, SS18, SSB, SSBP1, SSNA1, SSR1, SSR3, SSR4, ST14,
ST20-MTHFS, ST6GAL1, ST8SIA1, STAC3, STAP1, STARD7, STAT2, STAT6, STAU1, STEAP1B, STPG1, STRN, STRN4, STS, STX5, SUGT1, SURF4, SWAP70, SYCE1, SYN3, SYNGR3, SYT12, SYTL2, SYVN1, TAF1D,
TAF4B, TAF9, TAFA5, TAGLN2, TALDO1, TBC1D1, TBCCD1, TBL2, TBX20, TBXT, TCEA1, TCF25, TCIRG1, TCL1A, TCOF1, TEC, TELO2, TEX10, TFCP2, TFDP1, TFR2, TFRC, TGFBI, THEM4, THG1L,
THOC5, THOC7, THOP1, THSD7B, THUMPD2, TICAM1, TIFA, TIMELESS, TIMM17A, TIPARP, TJP2, TKFC, TLE4, TLR1, TLR4, TLR7, TM9SF2, TMA16, TMCO4, TMED10, TMED2, TMED9, TMEM123, TMEM154, TMEM175,
TMEM214, TMEM243, TMEM259, TMEM64, TMTC4, TMX4, TNFRSF10A, TNFRSF13C, TNFRSF17, TNIP1, TNK2, TNNI1, TOMM20, TOMM34, TOMM5, TOMM70, TOR3A, TPGS2, TPI1, TPT1, TRA2B, TRAP1, TRAPPC4, TRIB1, TRIM22,
TRIM28, TRIM5, TRIM59, TRIM61, TRMT2A, TRPS1, TSC1, TSC22D3, TSC22D4, TSEN34, TSLIG1, TSLIG3A, TSLIG3B, TSPAN3, TSPO, TTC27, TTF2, TTLL12, TTR, TUBA1B, TUBA4A, TUBB, TUBB2A, TUBB3, TUBB4B,
TUBGCP4, TUBGCP5, TUFM, TXN2, TXNDC16, TXNIP, TXNL1, TYROBP, U2AF2, U2SURP, UAP1, UBA2, UBA52, UBA7, UBAP2L, UBB, UBC, UBE2D3, UBE2J1, UBE2L3, UBFD1, UBN2, UBQLN4, UBXN11, UBXN7,
UCHL1, UCHL3, UCP2, UEVLD, UGDH, UGGT2, UGP2, UGT8, ULBP3, UNC13C, UNG, UNK, UPF3A, UPK3BL1, UQCRQ, USHBP1, USO1, USP28, USP5, USP53, UTP14A, UTP3, UTP4, VAMP1, VAMP8,
VASP, VAT1L, VAV2, VCP, VDAC1, VPS13A, VRK2, VWC2, WARS1, WDFY4, WDR18, WDR27, WDR4, WDR41, WDR7, WDR76, WEE1, WNT6, WWC1, XBP1, XKR6, XPC, XRCC6, YDJC, YWHAG,
YWHAH, YY1, ZBED6, ZC3H12D, ZC3H15, ZC3HC1, ZCCHC18, ZCCHC7, ZDBF2, ZFHX3, ZFP69, ZFR, ZHX2, ZKSCAN7, ZMYND19, ZNF121, ZNF140, ZNF141, ZNF214, ZNF215, ZNF253, ZNF282, ZNF296, ZNF441, ZNF45,
ZNF460, ZNF493, ZNF506, ZNF532, ZNF544, ZNF572, ZNF581, ZNF585A, ZNF593, ZNF600, ZNF607, ZNF608, ZNF614, ZNF639, ZNF655, ZNF69, ZNF701, ZNF718, ZNF730, ZNF736, ZNF804A, ZNF808, ZNF827, ZNF836, ZNF85,
ZNF860, ZNF93, ZSCAN12, ZSCAN16, ZYG11B

Down-regulated or lower (1225):
AAK1, AASS, ABCA2, ABCG2, ABHD16A, ABHD4, ABI2, ACAD8, ACADVL, ACAP1, ACAP3, ACSL6, ACTG2, ACTN1, ACVR1, ADAMTS1, ADAMTS10, ADAMTS15, ADAMTS17, ADAMTS19, ADARB1, ADCY1, ADCY9, ADCYAP1, ADD2,
ADGRA2, ADGRA3, ADGRB2, ADGRE1, ADGRG1, ADGRG3, ADGRL1, ADORA1, AEBP1, AFAP1, AGAP1, AGPAT4, AHDC1, AHNAK, AIF1, AIG1, AJUBA, AK4, AKAP7, AKR1C3, AKR1E2, AKT3, ALDH1A2, ALDH4A1, ALKBH3,
AMH, AMOTL1, AMOTL2, AMPH, ANKRD11, ANKRD18A, ANKRD24, ANKRD63, ANKRD9, ANO10, ANTXR1, ANXA1, ANXA6, APBA1, APBA2, APBB1, APBB3, APP, ARHGAP10, ARHGAP21, ARHGAP23, ARHGAP31, ARHGAP32, ARHGAP39, ARHGAP42,
ARHGAP44, ARHGAP9, ARHGDIB, ARHGEF11, ARHGEF4, ARHGEF40, ARL4C, ARMC2, ARMC9, ARPP21, ARRB1, ARRB2, ARRDC4, ASAP2, ASIC1, ASPNAT, ASRGL1, ASS1, ATG9B, ATL3, ATN1, ATP10A, ATP11A, ATP2A3, ATP2B4,
ATP7B, ATP8A2, ATP8B2, ATRN, AVPR2, AXIN2, B3GAT1, B4GALNT3, B4GALNT4, BAHCC1, BARHL2, BBOF1, BBS5, BCHE, BCL11B, BCL2, BEND5, BEX2, BEX3, BEX4, BEX5, BHLHE40, BIVM, BLVRA, BMAL1,
BMERB1, BMP10, BMP4, BMPR1A, BOLA1, BRME1, BTBD3, BTBD6, BTNL9, C11orf96, C12orf75, C14orf39, C16orf54, C19orf81, C1D, C1orf21, C1QL1, C1QTNF1, C1QTNF6, C20orf204, C2CD4C, C4orf50, CABCOCO1, CACNA1H, CACNB3,
CALCOCO1, CAMK2N1, CAMKK1, CAMKV, CAND2, CAPN5, CASKIN1, CASKIN2, CASP8, CASTOR2, CBFA2T3, CBX8, CCDC120, CCDC15, CCDC181, CCKBR, CCNB3, CCND2, CCNJL, CCR8, CCR9, CD1B, CD1C, CD1D, CD1E,
CD2, CD226, CD244, CD247, CD248, CD28, CD300A, CD3D, CD3E, CD47, CD5, CD6, CD7, CD82, CD8A, CD96, CD99, CDC42BPA, CDH2, CDH24, CDHR1, CDK5R2, CDK6, CDKN2D, CDON,
CDR2L, CELF2, CEMIP2, CEP295NL, CERS6, CFAP20DC, CFB, CFH, CHCHD6, CHI3L2, CHML, CHN1, CHRFAM7A, CHRNA3, CHRNA9, CHST11, CHST2, CISH, CKLF, CLASP1, CLCN2, CLEC11A, CLIP3, CLMN, CLSTN3,
CMPK2, CMTM3, CNOT6, CNRIP1, CNTROB, COL16A1, COL20A1, COL27A1, CPA5, CPLANE1, CPT1A, CPVL, CRTC3, CRY1, CRYBG3, CRYL1, CSRNP2, CST3, CTDSPL, CTNNA1, CTSB, CTSD, CTSG, CTSV, CTSW,
CUL9, CX3CR1, CXorf49B, CYP26B1, CYRIA, CYTH3, DAAM2, DAGLA, DAPK1, DBH, DBN1, DCLK3, DDAH2, DDB2, DDX25, DDX60, DIAPH1, DLG5, DLL1, DLX1, DMTN, DMXL2, DNAAF11, DNAAF9, DNAH1,
DNAH17, DNM1, DNMT3A, DNTT, DOCK3, DOCK5, DOCK7, DOK2, DPF3, DPYS, DRAXIN, DRC9, DSG2, DTX3L, DUSP3, DUSP6, DYNC2H1, EBF2, EBF3, ECH1, ECHDC1, EFEMP1, EFNA2, EGR1, ELOVL4,
EMID1, EMILIN1, EMILIN2, ENDOV, ENO2, ENO3, EOMES, EPAS1, EPB41L4B, EPDR1, EPHA1, EPHA3, EPHB6, EPHX2, EPX, ERAP2, ERCC5, ERICH5, ESPNL, ESRP1, ETNK2, ETS2, ETV1, ETV5, EVL,
EXD2, EXT1, FAAH2, FADS2, FAM110C, FAM131B, FAM133A, FAM162A, FAM168A, FAM171B, FAM184A, FAM227A, FAM241B, FAM78B, FAT1, FBLN2, FBXO32, FBXO39, FBXO43, FCGRT, FCMR, FERMT2, FGF11, FGF9, FGFR1,
FHIP2B, FHL2, FIGNL2, FJX1, FLNA, FLRT1, FLT1, FLT4, FMNL2, FN1, FNBP1L, FNDC10, FNIP2, FOS, FOXJ2, FOXO3B, FOXO6, FRMD6, FSTL1, FUT4, FXYD2, FXYD6-FXYD2, FYB1, GAB2, GABBR1,
GABRB3, GAL3ST4, GALNT11, GAS7, GATA3, GBP1, GDF11, GDF9, GDPD5, GFPT2, GFRA1, GIMAP1, GIMAP1-GIMAP5, GIMAP2, GIMAP4, GIMAP5, GIMAP6, GIMAP7, GJA3, GJB2, GLB1L2, GLB1L3, GLI3, GLIPR2, GLRB,
GLUL, GNA15, GNAQ, GNG2, GNS, GOLM1, GPA33, GPHN, GPR161, GPR17, GPR174, GPR65, GPRASP1, GPRC5B, GPSM1, GRAMD1B, GRAMD2A, GRAP2, GRB10, GRK3, GSC, GSE1, GSK3B, GSPT2, GSTM1,
GSTM2, GSTM3, GSTM4, GTF2H2C_2, GTF3A, GUCY1A1, GUCY2D, GXYLT2, GZMA, H1-0, H1-10, HACD1, HACE1, HAGH, HCN2, HDAC4, HDGFL3, HEBP2, HECA, HECTD2, HEMK1, HENMT1, HERC5, HES4, HEXB,
HEYL, HHIP, HIPK2, HMX3, HOMER2, HOMER3, HOXA13, HOXA7, HOXB13, HOXB3, HOXB9, HOXC13, HOXD12, HOXD13, HOXD8, HPCAL4, HPGD, HR, HS3ST3B1, HSDL1, HUNK, HYDIN, IDH2, IFFO2, IFIT5,
IFITM1, IFITM2, IFITM3, IFT38, IFT56, IGF2BP2, IGFBP2, IGLL1, IGSF3, IGSF9, IGSF9B, IKZF2, IL17RA, IL27RA, INA, INF2, INPP4A, INSRR, IQCE, IQCJ-SCHIP1, IQCN, IRF2BP2, IRX3, ITGA1, ITGA5,
ITGA6, ITGAE, ITGB2, ITIH3, ITK, ITM2A, ITM2B, ITM2C, ITPRID2, IVD, JAM3, JARID2, JPH1, KALRN, KANK1, KAZALD1, KBTBD11, KBTBD7, KCNA6, KCNAB3, KCNK5, KCNMB1, KCNQ3, KCTD11, KCTD19,
KDM5B, KIAA0513, KIF15, KIF1B, KIF20B, KIF21A, KIF21B, KIF26A, KIF7, KIRREL1, KLF11, KLF2, KLF7, KLHL21, KLHL41, KMT5B, KRABD2, KRABD4, KREMEN1, KRT1, KSR1, L1CAM, LAIR1, LAMB1, LAPTM4B,
LATS2, LCK, LCMT2, LCP2, LDLRAD4, LEF1, LGALS8, LGALS9, LIMD1, LIMS2, LINGO4, LLGL1, LMAN1L, LMO1, LMOD1, LONRF2, LOXL1, LPCAT2, LRIG2, LRP11, LRP12, LRP2, LRP5, LRP6, LRRC10B,
LRRC63, LRRCC1, LRRIQ1, LRRN1, LSAMP, LY6E, LZTFL1, MACF1, MAGEA4, MAGED4, MAGED4B, MAGEL2, MAGI3, MAMLD1, MAN2A2, MAP3K10, MAP3K20, MAPDA, MAPK15, MAPT, MARVELD1, MAT1A, MATN4, MB21D2, MBOAT1,
MBOAT2, MCF2L, MDFI, METAP1, MEX3A, MFAP3L, MFAP4, MFGE8, MGAT4A, MGAT5B, MICALL2, MICU3, MKRN3, MKS1, MLLT11, MMP15, MMP28, MOCS1, MOV10, MPP2, MPRIP, MPZ, MRC2, MREG, MRGPRF,
MSL3B, MSN, MSRB2, MT2A, MTCL3, MTSS2, MVB12B, MXRA7, MYADM, MYCBPAP, MYCN, MYH10, MYO15A, MYO15B, MYO18B, MYO1B, MYO1G, MYO7A, MYO7B, NAP1L2, NAP1L3, NBPF1, NCAM1, NCAPG, NCKAP1,
NCKAP5L, NCOA1, NCOR2, NCR3, NCS1, NDN, NDRG2, NDST1, NDST3, NECTIN3, NEK10, NEK7, NENF, NEO1, NETO2, NEURL1, NEURL1B, NEXMIF, NFIX, NHLRC3, NINL, NKD2, NKX2-1, NKX3-2, NLE1,
NME4, NMT2, NOD1, NOL4L, NOTCH3, NOVA1, NPAS2, NPAS4, NPPC, NPY, NR2F2, NREP, NRIP1, NRN1, NRROS, NT5M, NTN1, NTPCR, NUCB2, NUDT11, NUP62CL, NXN, OBSCN, OCRL, OGDHL,
ONECUT2, OR10T2, ORM2, OSBPL5, OTOF, OTUD1, OTUD7B, OTULINL, P2RX1, P3H4, PAFAH1B3, PAFAH2, PALLD, PALM, PARD3, PARM1, PARP3, PARP9, PARVG, PAX6, PBX4, PCBP4, PCDH10, PCYOX1, PDE1B,
PDE3B, PDE7A, PDGFA, PDGFC, PDLIM2, PDZD4, PECAM1, PELI2, PER1, PERM1, PGGHG, PGM2L1, PHACTR2, PHF21B, PHKA1, PHLDB2, PI16, PIGM, PIGY, PIK3C2B, PIK3R5, PIMREG, PINLYP, PITPNA, PIWIL4,
PKN1, PLCB2, PLCH1, PLD6, PLEKHA1, PLEKHA5, PLEKHA7, PLEKHB2, PLEKHF1, PLEKHG4, PLEKHH1, PLEKHN1, PLEKHO1, PLXNA1, PLXNB1, PLXND1, PMEPA1, PNMA2, PNMA6A, PODXL, POGLUT2, POMGNT2, POMT1, POPDC1, POU3F2,
POU3F3, POU4F1, PPFIBP1, PPM1H, PPP1R18, PRAME, PRDM13, PRDM8, PREX1, PREX2, PRKCB, PRKCG, PRKCH, PRKD2, PRMT2, PRNP, PROC, PRR29, PRR36, PRRT4, PRSS16, PRSS57, PRXL2A, PTCH2, PTGER3,
PTGER4, PTK7, PTP4A3, PTPDC1, PTPN3, PTPN7, PTPRF, PTPRH, PTPRK, PTPRS, PTPRU, PTTG1IP, PVR, PXDC1, PXDN, PXYLP1, PYURF, QPRT, QRFP, QRICH2, RAB15, RAB27B, RAB29, RAB9B, RABEP1,
RAD54L2, RAG1, RAG2, RAP1GAP, RASAL3, RASEF, RASSF3, RASSF8, RB1, RBMS2, RBPJL, RCAN1, RCBTB2, RCN1, RCOR2, RDM1, REEP1, REEP2, RESF1, RETN, RETREG1, RFLNB, RFX8, RFXAP, RGPD6,
RGS12, RGS6, RHBDF1, RHBDL3, RHOBTB1, RHOBTB3, RHOC, RHOU, RHPN1, RIBC2, RIC8B, RIMBP2, RIN3, RIPK4, RNASE12, RNASE6, RNASEH2B, RNF11, RNF125, RNF130, RNF144A, RNF150, RNF167, RNF182, RNF212,
RNF213, ROBO3, RPAIN, RRAGD, RREB1, RTL3, RTL6, RTL8A, RTN4RL1, RTP5, RUNX1, RUNX2, RUSC2, RXRA, RYK, S100A5, S1PR1, S1PR3, SACS, SAMSN1, SAT2, SATB1, SBK1, SCAMP5, SCARA3,
SCARB2, SCCPDH, SCG2, SCML1, SCN3A, SCN3B, SCRN3, SDC3, SEC14L2, SEC61A2, SELENOH, SELENOP, SELL, SEMA4D, SEMA6C, SENP7, SEPSECS, SEPTIN1, SEPTIN3, SEPTIN5, SEPTIN6, SERPINE1, SERPINE2, SERPINF2, SERPINH1,
SFMBT2, SFTPA2, SFXN3, SGPL1, SGSM2, SH2D1A, SH2D6, SH3BP5, SH3GL2, SH3PXD2A, SH3PXD2B, SH3RF1, SH3RF2, SH3RF3, SH3TC1, SH3YL1, SHANK1, SHANK3, SHB, SHISA7, SHTN1, SIGIRR, SIPA1L2, SIRPG, SIX6,
SKAP1, SKIDA1, SLA2, SLC12A7, SLC19A1, SLC22A17, SLC22A23, SLC25A24, SLC25A29, SLC25A30, SLC26A2, SLC2A3, SLC35G2, SLC40A1, SLC41A1, SLC46A3, SLC4A3, SLC4A4, SLC6A20, SLC8A2, SLCO1B1, SLFN11, SLFN5, SLIT3, SMAGP,
SMARCA1, SMARCD3, SMC1B, SMCO4, SMG6, SMIM10L2B, SMIM24, SMIM3, SMIM44, SMOX, SMPD3, SMTNL2, SMURF2, SNPH, SNX18, SNX33, SNX4, SNX9, SOCS2, SOCS4, SOCS6, SORBS3, SORT1, SOX1, SOX11,
SOX4, SOX8, SP140L, SP5, SP9, SPAG6, SPARC, SPART, SPATA20, SPATA6, SPEG, SPIN2A, SPIN2B, SPNS1, SPNS2, SPRED1, SPRY4, SPSB4, SPTA1, SPTBN1, SRGAP2, SRRM5, SSH3, ST3GAL1, STAC,
STARD3NL, STAT3, STAT4, STAT5B, STAU2, STING1, STMN3, SUPT20H, SUSD1, SUSD4, SV2A, SV2C, SVOPL, SYCE2, SYNJ2, SYT3, TAL1, TANC1, TARP, TBC1D16, TBC1D32, TBX1, TCAF1, TCEAL1, TCEAL9,
TCF7, TCHH, TDRD9, TEAD1, TEAD3, TEAD4, TENT5C, TESPA1, TET2, TFAP2C, THEMIS, THNSL1, THY1, TIMP2, TIRAP, TK2, TLCD5, TLE1, TLE2, TLE3, TM7SF3, TMEM121B, TMEM185B, TMEM237, TMEM71,
TMEM74, TMEM8B, TMPRSS3, TMSB15B, TMSB4X, TMTC2, TNFRSF1A, TNFRSF4, TNFRSF8, TNIK, TNK1, TNRC6C, TOX2, TP53I11, TPBG, TPM2, TPM4, TRAF3, TRAF3IP3, TRARG1, TRAT1, TREML2, TRIB3, TRIM16, TRIM25,
TRIM32, TRIM71, TRPM2, TRPV1, TSHR, TSHZ3, TSPAN13, TSPAN2, TSPAN5, TSPAN7, TSPYL5, TTC16, TTC24, TTC28, TTC7B, TTYH3, TUB, TUBB4A, TUSC3, TXNRD3, UACA, UBASH3A, UBE2F, UBXN10, ULK1,
UNC119, UNC13A, UNC13B, UNC13D, USP18, USP20, USP40, USP43, USP44, USPL1, VAMP2, VAMP5, VANGL1, VASH1, VASH2, VAT1, VAV3, VCAN, VIM, VPS26B, VPS37B, VWA5A, VWA5B2, VWDE, WDFY1,
WDR1, WDR35, WNT2B, WNT3, WSCD1, WT1, WWC2, XAF1, XPNPEP2, XYLB, YAP1, YBX2, YES1, YWHAE, ZAP70, ZBTB18, ZBTB4, ZBTB46, ZC3H12B, ZC3HAV1L, ZDHHC15, ZEB1, ZFP82, ZFPM1, ZFYVE9,
ZIC2, ZIC5, ZMYND11, ZNF180, ZNF217, ZNF219, ZNF222, ZNF236, ZNF260, ZNF286A, ZNF30, ZNF302, ZNF32, ZNF320, ZNF331, ZNF337, ZNF362, ZNF365, ZNF382, ZNF426, ZNF43, ZNF462, ZNF496, ZNF503, ZNF512B,
ZNF514, ZNF518A, ZNF518B, ZNF521, ZNF529, ZNF549, ZNF550, ZNF570, ZNF594, ZNF599, ZNF605, ZNF623, ZNF624, ZNF683, ZNF74, ZNF772, ZNF783, ZNF813, ZNF862, ZNRF1, ZP4, ZSCAN23, ZSWIM6, ZYX, ZZEF1
